Organism: Homo sapiens
Source: Harmonizome dataset Tahoe Therapeutics Tahoe 100M Perturbation Atlas
Set type: drug perturbation
Association: gene-drug perturbation associations by differential expression of gene following drug perturbation
Measurement: gene expression by RNA-seq

Increased expression (100):
RPS4Y1, RPL3, APP, ERRFI1, PPP3CA, DSCAM, EEF2, TPM3, TXNRD1, HSP90AB1, PPP1R15A, HNRNPA2B1, RPL13A, CANX, LDHA, AP2B1, RBM39, MCL1, ANKRD11, SPTBN1, HNRNPU, MYH9, NPM1, RPL4, HNRNPA1,
RPL18A, HSPA8, DYNC1H1, FGB, CRIM1, SAMD4A, APLP2, ERBIN, HDGF, ZFAND3, CXCL8, HSPA9, WDR43, FLNA, ACTN1, DNAJC5, AKAP12, AARS1, EIF3A, SLC7A11, HNRNPH3, UBR5, EEF1G, BRD2, MACF1,
CNOT1, RBM8A, HDLBP, PTK2, CSDE1, PCBP2, FAM168A, SET, XRCC5, FXR1, FLNB, THBS1, YTHDC1, SUPT5H, NUP58, MTHFD2, SLC7A5, YME1L1, ADAR, SRRM2, HNRNPC, EIF3B, PPP6R3, TARS1, EEF1A1,
YWHAE, HYOU1, CFLAR, KDM3A, COPA, CPNE1, HNRNPA3, SRSF5, ADAM17, ILF3, TCP1, SMOC1, YWHAQ, EIF4H, TBL1XR1, MKI67, SIPA1L1, DHX15, HNRNPDL, RPTOR, SRGAP1, MARS1, PLEC, YBX3, NUMA1

Decreased expression (100):
MT2A, GAPDH, TMSB10, FTL, VIM, IGF2, PDE4D, S100A6, HSP90AA1, PFN1, ACTG1, TFPI2, PM20D1, COXFA4L3, RPLP1, RPL35A, RPS29, RPS19, RPL31, STC1, CITED2, RPS8, HMGA1, S100A10, IER3,
TM4SF1, RPS23, PITPNC1, RPS25, NQO1, S100A11, RPS21, EGR1, TPT1, RPL36, POTEF, RPL28, RPS15, VDAC1, RPS5, LGALS1, RPS16, RPLP0, ATP5F1E, RPS6, PKM, GRAMD1B, B2M, RPLP2, RPS24,
CALM1, S100A9, TPI1, PPDPF, PSMA7, NNMT, HLA-B, GPRC5A, COX4I1, RPL36A, RPL34, PYGL, MAML3, IFITM3, RACK1, LOC102724023, RPS27A, RPS13, SERF2, SRP14, IGFBP4, SEMA3A, ERO1A, CDK2AP2, PRDX1,
P4HB, RPL15, EFNA5, RPL37A, SCD, RPS27, RPL9, HSP90B1, FGG, BICC1, RPL30, UQCRB, SERPINE2, TUBA1B, HSPB1, CNRIP1, NDUFB3, NR4A2, RPL12, SOX4, ASTN2, RPL32, IFIT2, WWOX, CYB5R3

Gene list: Dihydroartemisinin_NCI-H2030
Dihydroartemisinin perturbation in NCI-H2030 cell line (Tahoe Therapeutics)
